# GSE149468 Fasting-22Hrs Mm SubcutWAT

Organism: Homo sapiens
Source: Enrichr library Diabetes Perturbations GEO 2022
Set type: genes differentially expressed in disease samples or models against controls
Resource: https://appyters.maayanlab.cloud/#/Gene_Expression_T2D_Signatures

Up-regulated or higher (122):
ABCD2, ACLY, ADIPOQ, AGPAT2, ALB, ALDH3B2, ANGPTL8, ANXA8, APCDD1, ARHGAP5, ASCL1, B3GNT2, BCHE, BNC2, CCDC142, CCDC152, CCDC159, CD207, CD302, CDH24, CEP85L, CIDEB, CLDN22, CPN2, DCT,
DDI2, DGAT2, DPH1, DUSP15, DUSP4, EGR3, EMP1, EPB42, FAM110C, FARP2, FOXO6, FZD3, GHR, GNB5, GPAM, GPD1, GPR156, GPRIN3, GYS2, HEPHL1, HIC1, HP, HSD11B2, HTR7, HYDIN,
IL12B, INHBB, INSIG1, KLF14, LEP, LGI4, LPAR5, MOGAT1, MOXD1, MRAP, MYOM3, NPR3, NTSR2, NUDT15, NXPH1, OLFML1, ORM1, OTOP1, OXTR, P2RX3, PAQR9, PCBD1, PCDHB16, PCDHGA10, PCDHGA5,
PCDHGB6, PCDHGC3, PDGFD, PELI3, PHOSPHO1, PLA2G2E, PLIN1, PNPLA3, PON1, POU4F2, PPP1R3B, PRND, PRR32, PSTPIP2, PTCH2, PTGER3, PTGFR, RAPGEF5, RASD1, RBP4, RETN, RHBG, SEC14L4, SLC16A12, SLC25A30,
SLC2A5, SLC6A13, SLC6A9, SNCG, SNED1, SNTB1, SORBS1, SYT12, SYT14, TINAG, TMEM102, TMEM179, TMEM79, TMT1B, TPH2, TRHDE, TRPV1, TSHR, TYMP, UCP1, ULBP1, VNN1

Down-regulated or lower (175):
ACP7, ADGRV1, ADORA2B, ALDH8A1, APBA2, ASB15, ASCL2, BCO1, CACNA1F, CALB1, CALN1, CAPN12, CCDC180, CCDC190, CCDC24, CDK15, CEACAM20, CELF3, CEP85, CFAP46, CLEC18A, CLRN1, CRCT1, CTRB1, CTRC,
CX3CR1, DLX6, DNAAF1, DNAH14, DNAH9, DOCK3, DOK5, DPF1, DPYSL5, EFCC1, EPHA5, EXOSC6, FAIM2, FBXL22, FGF6, FGF9, FMN2, FOXA3, FOXD2, GABRA2, GABRB1, GAL3ST3, GCM1, GDPD2, GJE1,
GLDN, GLRB, GNAZ, GNG4, GNRH1, GPC6, GPR37, GRIA2, GRIFIN, GRIK4, GRIN2C, GRM1, HAL, HDGFL1, HS3ST4, IBSP, IGSF11, INSRR, ITGB6, IVL, KCNE2, KCNH7, KLHL32, KLK14, KRT16,
KRT17, KRT2, KRT23, KRT75, KRT84, LDHAL6B, LENEP, LMX1B, LRRC7, LRRTM1, LSM7, LYPD5, MC1R, MDGA2, MEGF11, MEIG1, MGAT4C, MIA, MMP24, MORN3, MS4A15, MYH13, MYLK4, MYO1H, MYT1,
NANP, NAV2, NECAB2, NOX1, NPAS3, NRIP3, NTM, OMG, OMP, ONECUT3, OVGP1, OXT, PAX6, PAX8, PCDHB13, PDE6A, PHEX, PIWIL4, PLA2G4B, PLCD4, PLCH2, PLPPR4, PNLIP, POU1F1, POU5F2,
PRKAG3, PRR15L, PRR9, PYCR1, RAB3C, RGS17, RORB, RPGRIP1, SAG, SCN8A, SCRT1, SCT, SFTA2, SGIP1, SH2D6, SHANK1, SLC35F1, SLC7A13, SLC9B1, SMPD3, SOX9, SP8, SPHKAP, ST6GALNAC3, STRA8,
SYCN, SYN1, SYN3, TCHH, TCHHL1, TEX38, TFAP2A, TGM4, TMEM130, TMEM255A, TMOD1, TMPRSS11A, TNNI3, TRANK1, TRIM43B, TRIML1, TRIML2, TTC9B, TULP1, UGT1A8, UGT2A1, VWA5B2, WNT4, WT1, XPO4

Study: GSE149468
